Organism: Homo sapiens
Source: Enrichr library Table Mining of CRISPR Studies
Set type: hits from tables of published CRISPR screens

Genes (10):
CCDC6, CDK12, KEAP1, NSD2, PSMC2, SMAD4, SRSF10, UBA3, USP1, WEE1

Gene set: Stabilising possible pharmacological clinically chemotherapeutic, PMC6615864 (Table1)
Study: PMC6615864
